MCF7 CYC116 10UM 24H
Homo sapiens, Enrichr library Sciplex Drug Perturbation Signatures 2025

Set type: genes differentially expressed after treatment with a drug or compound
Resource: https://jaspar.elixir.no/

Up-regulated or higher (500):
ABAT, ABCC3, ABHD17B, ABHD17C, ABHD18, ABL2, ACACA, ACP6, ACTR2, ADCY5, ADGRG6, AFF1, AFF4, AGR2, AKAP8, AKAP9, ALPK1, ANKRD28, ANO10, ANXA4, AP1M2, AQP3, AQR, ARF1, ARFGEF2,
ARID2, ARL15, ARL6IP1, ARPC2, ARPC4-TTLL3, ARSD, ASAP2, ASCC1, ASCC3, ASTN2, ATP2B4, ATP8B2, ATXN1, ATXN7L1, AVL9, BABAM2, BAG1, BASP1, BAZ2B, BBS9, BCAR3, BCAS1, BCL2L1, BLTP1, BMPR1B,
BRWD1, BZW2, C1QTNF6, CACNB2, CADM1, CALCR, CANX, CAV1, CBR4, CBX5, CCND1, CCT4, CCT7, CD44, CDC123, CDC42BPB, CDK12, CDK13, CDR2, CDYL2, CELSR1, CELSR2, CEMIP2, CEP120, CERS6,
CHD6, CHORDC1, CHPF, CHURC1, CLASP2, CLINT1, CLTC, CLU, CNKSR3, COG5, COPA, COQ10B, COX19, COX6C, CPE, CPLANE1, CROT, CSGALNACT1, CSNK1A1, CSNK2A2, CST3, CTR9, CUEDC1, CUX1, CYRIB,
DARS2, DCDC2, DDB1, DDIT4, DENND1A, DEPTOR, DFFA, DGKD, DHX36, DIP2C, DNAJC13, DOCK4, DPP7, DPP8, DPY30, DSPP, DUSP16, EEF2, EEF2K, EEIG1, EEIG2, EHMT1, EID1, EIF2AK1, EIF4G3,
ELAPOR1, ELK4, ELP2, EMC1, EPB41L1, EPB41L5, EPC2, EPHA4, EPRS1, ERBB4, ERC2, ESYT2, EXOC4, FAM107B, FAR1, FAXDC2, FBXW4, FBXW8, FCHSD2, FGF12, FGF13, FHIT, FKTN, FLNA, FLOT1,
FNDC3A, FNDC3B, FOXA1, FOXO3, FOXP1, FTO, FUT8, GAB2, GALNT10, GAREM1, GART, GEMIN5, GFPT1, GLTP, GNA14, GNAI2, GNPTAB, GOLGA3, GOLGB1, GPBP1L1, GRIK5, GSN, HACL2, HDAC8, HDLBP,
HERC4, HIP1, HIVEP3, HOMER2, HPCAL1, HRNR, HS3ST5, HSP90B1, ICA1, ICA1L, IER3, IGF1R, IGFBP4, IGFBP5, INPP4B, INTS2, IP6K1, IRS1, ITCH, ITGA2, ITGA3, ITGB5, ITGB6, JAK2, JMJD1C,
KAT14, KDM4C, KDM5B, KDM6A, KIAA0319L, KIAA1549, KIF14, KIF2A, KPNA2, KRT80, KRT81, KRTAP11-1, LACTB2, LAMA4, LAPTM4A, LCOR, LDLRAD4, LEKR1, LMBR1, LMO7, LONRF2, LPCAT1, LPGAT1, LRBA, LYPD6B,
MACC1, MACF1, MACROD2, MAGED2, MAP3K7, MAP4K3, MAP4K4, MAP7, MAPK14, MAVS, MBOAT7, MBTPS1, MCC, MCCC2, MDGA2, MDM2, MED13, MED13L, MEIS1, METRN, MGA, MGAT4A, MINDY3, MLPH, MLXIP,
MMAB, MOCOS, MPPED2, MREG, MRI1, MRTFA, MTFMT, MTG2, MUC16, MUC5AC, MUC5B, MYDGF, MYO16, MYO1B, MYO1E, MYO5C, MYOF, NAV2, NECAB1, NEMF, NFE2L1, NFE2L2, NHS, NINL, NOL10,
NONO, NPC1, NPEPPS, NR3C1, NSMCE2, NT5C2, NUCB2, NUFIP2, NVL, OLA1, ORAI2, OSBPL9, PAAF1, PABPC1, PACS1, PAFAH1B2, PAPSS2, PAWR, PBX1, PDE4D, PDE8A, PDLIM5, PDS5B, PDXK, PFDN4,
PI4KB, PIK3C2A, PIK3R1, PLCB1, PLIN3, PLXND1, PMM2, POLG2, POLR2A, PPARG, PPIC, PPP2R2A, PREX1, PRICKLE2, PRKAR1A, PRKCH, PRR11, PRRC2C, PTBP2, PTK2, PTPN13, PTPRE, PTPRN2, PTTG1IP, PUM1,
QSOX1, RAB10, RAB1A, RAB3GAP1, RABEP1, RACK1, RBBP6, RBMS1, RDX, REEP3, RERG, REST, RET, REV3L, RIC1, RICTOR, RLF, RMND5B, RNFT1, ROBO1, ROCK2, RPL10A, RPL11, RPL12, RPL18,
RPL23, RPL29, RPL3, RPL31, RPL34, RPL35, RPL37, RPL37A, RPL38, RPL7, RPL7A, RPL7L1, RPL8, RPS11, RPS17, RPS18, RPS2, RPS20, RPS23, RPS24, RPS3, RPS4X, RPS6, RPS6KB1, RPS8,
RPS9, RPTOR, RSL1D1, RSL24D1, RUNX1, SAMD12, SARS2, SASH1, SDK1, SEC13, SEC23A, SEC31A, SEC61B, SEMA3B, SEMA3C, SEPTIN6, SEPTIN9, SERBP1, SERPINA3, SEZ6L2, SFMBT2, SGCG, SGSM2, SH3BP5, SHANK2,
SHC4, SIPA1L1, SKIC3, SLC24A1, SLC25A13, SLC25A24, SLC25A43, SLC26A2, SLC35D2, SLC38A1, SLC39A6, SLC6A4, SLC7A2, SLK, SMG6, SMIM14, SNX27, SPDEF, SPTBN1, SRGAP1, ST3GAL1, STARD13, STC1, STC2, STK38,
STX6, SUMF1, SUPT3H, SVIL, SYT10, SYTL2, TAF7, TBL1XR1, TEX14, TFDP2, TFF1, TFF3, TGFBRAP1, THOC2, THRB, THSD4, TIMP3, TLE3, TLK2, TM9SF2, TMBIM6, TMED8, TMEM120B, TMEM178B, TNFRSF21,
TNIK, TNRC6B, TOB1, TOB2, TOM1L1, TOP2A, TRIM66, TRIP11, TSPAN1, TTC17, TTC3, TTC39A, TTC6, TTLL12, TUBA1C, TUBB4B, UBE2G2, UBE2H, UBE2N, UBR1, UBXN4, UPF1, USP32, USP43, USP9X,
UTP6, UVRAG, VKORC1L1, VPS13B, WAC, WASF2, WDPCP, WDR43, WDR44, WDR59, WIPF1, WSB1, WWP1, XIAP, YWHAB, ZC3H6, ZCCHC7, ZFP36L2, ZFYVE27, ZHX1, ZKSCAN1, ZNF217, ZNF496, ZNF627, ZNF703

Down-regulated or lower (500):
CMIP, PHIP, MKI67, IFI27, LDLR, HSPB1, SLF2, EXOC6, ZNRF3, KAT6B, SLC19A2, GAPDH, NUBP2, IDH2, THOC7, NTN1, BAZ1A, CMYA5, EIPR1, RNASE1, POLA1, OPA3, SMARCA4, UBR5, GNGT1,
ZNF91, SRPK2, NR4A1, RNF115, CHLSN, PPIA, MTCL2, SH3GL1, BCAS3, PEAK1, RPL15, GNPDA1, CD9, DPY19L4, HIPK1, CLIP1, ARHGAP21, FNBP1, LMX1B, KAT6A, PPP2R2D, GALNT6, ITGB4, DENND1B, GGA2,
PRKCE, GPATCH8, TPD52L1, SYDE2, ZNF367, FKBP4, YWHAZ, ASAP1, JARID2, RNF130, BRCA2, TMEM150C, SREBF2, PKM, SYNE2, RAB3D, LIN52, KLHDC10, SLTM, KTN1, ZNF124, ANP32B, NDUFAF6, STRBP, HELLS,
BRI3BP, ADRM1, BLM, CYBA, NAALADL2, PITPNC1, PPP4R3B, WAPL, CEP350, BSG, GIPC1, PLPP3, SRRM2, TBC1D9, CHD1L, AP2S1, ENSA, PUS7, RTN4, SKIL, CCT3, CUL3, H1-0, SETD2, PTPRF,
CRYBG1, PMEPA1, MARCKSL1, UTRN, MDM4, BRCA1, ERCC6L2, FANCI, MAU2, BMPR1A, RFWD3, ZSWIM5, USP7, ATP5MF, LGALS3BP, ATL3, CTNNA1, LMNA, CYB561, NRIP1, XRCC5, ANKRD11, TPI1, SDHA, TMPRSS4,
CSE1L, TMEM64, TMEM65, RBM14-RBM4, DDAH1, CTSD, SLC24A3, DYRK1A, ATG10, CHEK2, CACNG4, H3-3B, CHD8, ITPK1, ABTB2, LGALS12, SCD, LPP, DNMT1, PIK3CB, FDPS, EIF3A, LSM14A, WDR62, TEAD1,
TET2, NASP, MCM6, NIN, PLEKHA7, RALGAPA2, PPM1H, CLSTN1, CERS2, GNB2, TPM3, FRMD5, MICU2, SHISA9, DEGS2, GSE1, TMEM184B, LARGE1, NCOA6, PPP1R13B, TCF7L2, DYNC2I2, CPT1A, STK39, APLP2,
TUBD1, CDK17, HNRNPUL1, MLLT3, CLSPN, ZCCHC14, TPR, TOP6BL, RPS25, IFITM3, AOPEP, KMT2A, RC3H2, VEZT, APOD, DEK, FAM234A, CCNI, PRLR, APP, HNRNPA2B1, PHTF2, STRN3, MB21D2, CHCHD3,
RASA2, EPHB4, RAD23A, CYP20A1, NSD2, PPP2R5E, BACE1, RPS29, NCBP1, EIF4G1, SMC4, MAPKAPK2, DCAF10, VAV2, MYB, NFIB, SFPQ, DYNC1H1, KRT19, AUTS2, SS18L1, GPR137C, PUM2, TMEM164, FOXK2,
ZNRF1, BRIP1, SNX8, AK1, CENPK, HOOK2, GALNTL6, ESPN, ANKRD26, PRIM2, TRERF1, RIPK1, ARID1B, VAV3, LRP1B, WWC1, GPRC5A, KLHL22, RPN1, GREB1, GRHL2, FBXO42, ATP2A2, CDC73, FBXL20,
ATXN3, FAF1, ANK3, UBE4A, ATP6V0B, ANAPC7, ANKS1B, ANLN, CGN, KRT18, DIDO1, ATIC, ENO1, AMZ1, DIP2B, SSH1, RHOBTB3, RTN4RL1, MAGI3, DNM2, SFXN2, ZNF718, NF1, TCF25, PARD6B,
UBL4A, SLC4A10, FOXN3, INTS6, ECI1, FRS2, PRMT1, TGFB2, XPO1, USP1, COX8A, FANCD2, WWOX, RANBP17, SAMD1, GPC6, FANCA, RCOR1, EVL, NHSL1, RBBP7, GATA3, NCOA7, EPB41L2, CHD4,
CERT1, NCOA3, EPB41, EZH2, PCBP3, LCORL, ANKRD12, UNK, MYH9, EEF1A2, RNASEH1, TMEM131, NAA25, SPTAN1, CASP8AP2, ATP8B1, UBE2D2, SYNGR2, RPRD2, CPSF3, SIN3A, CAMSAP2, GPHN, MYO1D, LLGL2,
ZBTB11, CLDN7, ESYT1, UBTF, PSMD6, ZNF644, ESR1, ADNP, SPTSSB, NRCAM, INF2, STAG2, RTF2, RBPMS, EEF1D, ZC3H7A, TIAM1, GMEB1, PTGES2, TP53, COPG2, PERP, NEBL, RPS28, RAD21,
LANCL2, MCM4, NUCKS1, PRKCA, PRKCSH, TUFM, RPL28, ATAD2, ARID4B, SACK1B, EEA1, PKN2, CALR, TMEM223, TRAPPC9, RNF24, FAM120A, SYNCRIP, SLC6A14, KDM6B, PFN1, IQGAP1, ADCY1, PPM1E, ZFAND3,
GPR137, BCAS4, BBLN, SNX6, RBFOX2, GNB1, ATP1B1, PPP2R3C, ATP6V0D1, GFRA1, ADCY9, ADARB1, ENAH, BARD1, PRKRIP1, PLXDC2, SON, PLEKHA5, DTNA, NACC2, HNRNPD, ANO6, GLYR1, NEDD8, RPS16,
CXXC5, SPOP, SBNO2, MALRD1, TRIM37, CORO1B, ZFHX3, MYH14, H1-10, ARID1A, SULF2, PGRMC2, CTNND2, SPATS2, HUWE1, RXRA, NPAS3, TXNIP, NCOA1, PRC1, PRKDC, CFDP1, PCGF6, GOLGA4, TPM4,
MECP2, SCLT1, TMEM245, FBP1, MAP4, SELENOI, APBB2, EIF3H, LOC112694756, GABPB1, ZHX2, TMPO, HACD3, NCAPG2, KRT8, RFX3, FOXN2, UBR3, BMP7, SKA2, RPN2, GNAQ, COBLL1, R3HDM2, POGZ,
HMGN1, GOLPH3, GINS2, TULP3, HSP90AA1, ALKBH5, S100A10, IFI6, PPDPF, HSPA9, RASAL2, CCDC57, ARHGAP17, BPTF, ZMYND8, NHERF1, KIF13A, UGDH, NRG3, GPAA1, MAST4, E2F7, GNAS, RAB11FIP3, CALM1,
HS6ST3, SMYD3, WDHD1, ACSL3, EMP2, TPBG, TACC1, CD151, POLE, NMRAL1, BIRC6, DNAJC1, CTCF, SLC25A25, MBD5, DHTKD1, ITPKC, RAD9A, KYNU, SLC1A5, MTDH, IQCE, MPP3, HSPA8, AGO2
